# BRD-K02708799_GSK-1059615_A549_24_h_0.12_um

Organism: Homo sapiens
Source: Harmonizome dataset LINCS L1000 CMAP Signatures of Differentially Expressed Genes for Small Molecules
Set type: small molecule perturbation
Association: gene-small molecule associations by differential expression of gene following small molecule perturbation
Measurement: gene expression by L1000 assay

Increased expression (10):
RAB4A, PON2, DAPK1, TSPAN8, ME1, TNFRSF21, 1060P11.3, TMSB15A, MAPK13, CCL5

Decreased expression (12):
- EGR1 (early growth response 1)
- IL2RG (interleukin 2 receptor subunit gamma)
- MAGEA3 (MAGE family member A3)
- THBS2 (thrombospondin 2)
- FUT4 (fucosyltransferase 4)
- IKZF1 (IKAROS family zinc finger 1)
- SERPINA1 (serpin family A member 1)
- CCL19 (C-C motif chemokine ligand 19)
- MAGEA6 (MAGE family member A6)
- EXOSC4 (exosome component 4)
- INHBA (inhibin subunit beta A)
- HLA-DQA1 (major histocompatibility complex, class II, DQ alpha 1)
